# Vinblastine (sulfate)_PANC-1

Organism: Homo sapiens
Source: Harmonizome dataset Tahoe Therapeutics Tahoe 100M Perturbation Atlas
Set type: drug perturbation
Association: gene-drug perturbation associations by differential expression of gene following drug perturbation
Measurement: gene expression by RNA-seq

Vinblastine (sulfate) perturbation in PANC-1 cell line (Tahoe Therapeutics)

Increased expression (100):
- HNRNPA2B1 (heterogeneous nuclear ribonucleoprotein A2/B1)
- KCNMA1 (potassium calcium-activated channel subfamily M alpha 1)
- HSP90AB1 (heat shock protein 90 alpha family class B member 1)
- HSP90B1 (heat shock protein 90 beta family member 1)
- HSP90AA1 (heat shock protein 90 alpha family class A member 1)
- VCL (vinculin)
- TRIO (trio Rho guanine nucleotide exchange factor)
- FNDC3B (fibronectin type III domain containing 3B)
- PDIA3 (protein disulfide isomerase family A member 3)
- MACF1 (microtubule actin crosslinking factor 1)
- EIF4G2 (eukaryotic translation initiation factor 4 gamma 2)
- HNRNPU (heterogeneous nuclear ribonucleoprotein U)
- HSPD1 (heat shock protein family D (Hsp60) member 1)
- PTK2 (protein tyrosine kinase 2)
- DST (dystonin)
- CENPF (centromere protein F)
- SUPT5H (SPT5 homolog, DSIF elongation factor subunit)
- ENO1 (enolase 1)
- PSMC4 (proteasome 26S subunit, ATPase 4)
- NUP98 (nucleoporin 98 and 96 precursor)
- ANKRD11 (ankyrin repeat domain 11)
- HSPA5 (heat shock protein family A (Hsp70) member 5)
- CANX (calnexin)
- CRIM1 (cysteine rich transmembrane BMP regulator 1)
- AHNAK (AHNAK nucleoprotein)
- HMGA2 (high mobility group AT-hook 2)
- AP2B1 (adaptor related protein complex 2 subunit beta 1)
- DNAJC5 (DnaJ heat shock protein family (Hsp40) member C5)
- BZW1 (basic leucine zipper and W2 domains 1)
- MKI67 (marker of proliferation Ki-67)
- SMC4 (structural maintenance of chromosomes 4)
- EIF4G3 (eukaryotic translation initiation factor 4 gamma 3)
- TPM3 (tropomyosin 3)
- PITPNC1 (phosphatidylinositol transfer protein cytoplasmic 1)
- SEPTIN7 (septin 7)
- TPX2 (TPX2 microtubule nucleation factor)
- HUWE1 (HECT, UBA and WWE domain containing E3 ubiquitin protein ligase 1)
- EXOC4 (exocyst complex component 4)
- NF1 (neurofibromin 1)
- TRIP12 (thyroid hormone receptor interactor 12)
- ARID1B (AT-rich interaction domain 1B)
- RIGI (RNA sensor RIG-I)
- JMJD1C (jumonji domain containing 1C)
- ZFAND3 (zinc finger AN1-type containing 3)
- RASAL2 (RAS protein activator like 2)
- RNF220 (ring finger protein 220)
- EIF2AK2 (eukaryotic translation initiation factor 2 alpha kinase 2)
- EIF4G1 (eukaryotic translation initiation factor 4 gamma 1)
- NAV2 (neuron navigator 2)
- AKAP13 (A-kinase anchoring protein 13)
- LDHA (lactate dehydrogenase A)
- UBAP2 (ubiquitin associated protein 2)
- RRM2 (ribonucleotide reductase regulatory subunit M2)
- KIF5B (kinesin family member 5B)
- CSNK1A1 (casein kinase 1 alpha 1)
- ATM (ATM serine/threonine kinase)
- PRKDC (protein kinase, DNA-activated, catalytic subunit)
- FAF1 (Fas associated factor 1)
- TPM1 (tropomyosin 1)
- BAZ1B (bromodomain adjacent to zinc finger domain 1B)
- CCDC88A (coiled-coil and HOOK domain protein 88A)
- PAF1 (PAF1 component of Paf1/RNA polymerase II complex)
- KPNB1 (karyopherin subunit beta 1)
- CUX1 (cut like homeobox 1)
- EIF3A (eukaryotic translation initiation factor 3 subunit A)
- ASAP1 (ArfGAP with SH3 domain, ankyrin repeat and PH domain 1)
- SRRM2 (serine/arginine repetitive matrix 2)
- ERBIN (erbb2 interacting protein)
- SLC35F3 (solute carrier family 35 member F3)
- RAD51B (RAD51 paralog B)
- HDAC9 (histone deacetylase 9)
- STAT1 (signal transducer and activator of transcription 1)
- TNS3 (tensin 3)
- MSRB3 (methionine sulfoxide reductase B3)
- GOLGB1 (golgin B1)
- SIK3 (SIK family kinase 3)
- DIAPH2 (diaphanous related formin 2)
- SPTBN1 (spectrin beta, non-erythrocytic 1)
- CCT6A (chaperonin containing TCP1 subunit 6A)
- TCF12 (transcription factor 12)
- HYOU1 (hypoxia up-regulated 1)
- AKT2 (AKT serine/threonine kinase 2)
- GNB1 (G protein subunit beta 1)
- HNRNPM (heterogeneous nuclear ribonucleoprotein M)
- PKM (pyruvate kinase M1/2)
- KPNA4 (karyopherin subunit alpha 4)
- HM13 (histocompatibility minor 13)
- XRCC5 (X-ray repair cross complementing 5)
- BIRC3 (baculoviral IAP repeat containing 3)
- ZNF644 (zinc finger protein 644)
- SFPQ (splicing factor proline and glutamine rich)
- CTNNA1 (catenin alpha 1)
- PPP6R3 (protein phosphatase 6 regulatory subunit 3)
- ASXL1 (ASXL transcriptional regulator 1)
- HSPA9 (heat shock protein family A (Hsp70) member 9)
- PDIA6 (protein disulfide isomerase family A member 6)
- DNAJA1 (DnaJ heat shock protein family (Hsp40) member A1)
- MTDH (metadherin)
- TOP2A (DNA topoisomerase II alpha)
- IGF2BP3 (insulin like growth factor 2 mRNA binding protein 3)

Decreased expression (100):
- RPS16 (ribosomal protein S16)
- GAPDH (glyceraldehyde-3-phosphate dehydrogenase)
- AKAP12 (A-kinase anchoring protein 12)
- TMSB10 (thymosin beta 10)
- VIM (vimentin)
- MT2A (metallothionein 2A)
- TM4SF1 (transmembrane 4 L six family member 1)
- RPL35A (ribosomal protein L35a)
- SCD (stearoyl-CoA desaturase)
- ZFP36 (ZFP36 zinc finger CCCH-type)
- TXNRD1 (thioredoxin reductase 1)
- RPS24 (ribosomal protein S24)
- RPLP2 (ribosomal protein lateral stalk subunit P2)
- RPL12 (ribosomal protein L12)
- S100A6 (S100 calcium binding protein A6)
- GARS1 (glycyl-tRNA synthetase 1)
- RPL23 (ribosomal protein L23)
- SERPINE1 (serpin family E member 1)
- ACTG1 (actin gamma 1)
- RPS3 (ribosomal protein S3)
- RPS5 (ribosomal protein S5)
- RPL28 (ribosomal protein L28)
- RPL26 (ribosomal protein L26)
- GPRC5A (G protein-coupled receptor class C group 5 member A)
- PHLDA1 (pleckstrin homology like domain family A member 1)
- ACTN4 (actinin alpha 4)
- RPS19 (ribosomal protein S19)
- FTL (ferritin light chain)
- RPS21 (ribosomal protein S21)
- RPL36A (ribosomal protein L36a)
- SBF2 (SET binding factor 2)
- RPL37A (ribosomal protein L37a)
- RPLP0 (ribosomal protein lateral stalk subunit P0)
- EIF1 (eukaryotic translation initiation factor 1)
- RPL31 (ribosomal protein L31)
- RPS13 (ribosomal protein S13)
- RPS14 (ribosomal protein S14)
- FBL (fibrillarin rRNA 2'-O-methyltransferase)
- RPL37 (ribosomal protein L37)
- TUBB (tubulin beta class I)
- SLC38A2 (solute carrier family 38 member 2)
- RPL34 (ribosomal protein L34)
- RPL36 (ribosomal protein L36)
- NDRG1 (N-myc downstream regulated 1)
- KLF6 (KLF transcription factor 6)
- FOSL1 (FOS like 1, AP-1 transcription factor subunit)
- RPL8 (ribosomal protein L8)
- RPS25 (ribosomal protein S25)
- RPL21 (ribosomal protein L21)
- RPL9 (ribosomal protein L9)
- RPS23 (ribosomal protein S23)
- RPS17 (ribosomal protein S17)
- YBX3 (Y-box binding protein 3)
- HLA-A (major histocompatibility complex, class I, A)
- RPS12 (ribosomal protein S12)
- UGCG (UDP-glucose ceramide glucosyltransferase)
- CD44 (CD44 molecule (IN blood group))
- ERO1A (endoplasmic reticulum oxidoreductase 1 alpha)
- SAMD4A (sterile alpha motif domain containing 4A)
- HMGA1 (high mobility group AT-hook 1)
- RPL27A (ribosomal protein L27a)
- RPL17-C18orf32 (RPL17-C18orf32 readthrough)
- POLR2A (RNA polymerase II subunit A)
- MSMO1 (methylsterol monooxygenase 1)
- DDIT4 (DNA damage inducible transcript 4)
- SEMA4B (semaphorin 4B)
- RPS27 (ribosomal protein S27)
- ICAM1 (intercellular adhesion molecule 1)
- SOD2 (superoxide dismutase 2)
- WDR45B (WD repeat domain 45B)
- MYL12B (myosin light chain 12B)
- ARPC1B (actin related protein 2/3 complex subunit 1B)
- RPL32 (ribosomal protein L32)
- RPLP1 (ribosomal protein lateral stalk subunit P1)
- RPL30 (ribosomal protein L30)
- FLNB (filamin B)
- UBC (ubiquitin C)
- RACK1 (receptor for activated C kinase 1)
- RPS8 (ribosomal protein S8)
- MYL12A (myosin light chain 12A)
- SFTPA2 (surfactant protein A2)
- TAPBP (TAP binding protein)
- SNX14 (sorting nexin 14)
- ARRDC3 (arrestin domain containing 3)
- ASTN2 (astrotactin 2)
- TPT1 (tumor protein, translationally-controlled 1)
- ERRFI1 (ERBB receptor feedback inhibitor 1)
- CD59 (CD59 molecule (CD59 blood group))
- PFN1 (profilin 1)
- SLC25A37 (solute carrier family 25 member 37)
- COXFA4L3 (cytochrome c oxidase associated subunit FA4L3)
- S100A9 (S100 calcium binding protein A9)
- TMEM123 (transmembrane protein 123)
- PTMA (prothymosin alpha)
- TUBA1B (tubulin alpha 1b)
- RPL19 (ribosomal protein L19)
- WASF2 (WASP family member 2)
- RPS27A (ribosomal protein S27a)
- RPS4X (ribosomal protein S4 X-linked)
- RPL27 (ribosomal protein L27)
